Organism: Homo sapiens
Source: Enrichr library LINCS L1000 Chem Pert Consensus Sigs
Set type: genes differentially expressed after treatment with a drug or compound
Resource: https://maayanlab.cloud/sigcom-lincs/#/Download

Up-regulated or higher (247):
ABI1, ACP5, ADAM28, AGR2, ALDH1A1, ALDH1L1, ALDH3A1, AMACR, ANXA5, APOC1, APOE, AQP1, AQP4, ATOX1, ATP1B3, ATP5F1C, ATP5F1E, ATP5MC2, ATP5MC3, ATP5MG, ATP5PF, AURKB, B2M, BAD, BBOF1,
C3, CAPNS1, CARMIL1, CBX6, CCDC85B, CCL18, CCNC, CCT4, CD200, CD34, CD52, CD59, CD74, CEACAM5, CHCHD2, CHPT1, CIAO3, CIB1, CLDN10, CMPK1, COG5, COL2A1, COL5A2, COX4I1, COX6B1,
COX7B, CREB3L1, CRYL1, CRYM, CSTB, CTSB, CXCL2, CXCL5, CXCL8, CYFIP1, DEPP1, DLD, DYNC1I1, DYNLL1, E2F2, ECI2, EIF1AY, EIF4A3, ELK3, ENC1, EPHB2, ERGIC3, EYA2, FAM162A, FAM171A1,
FGFR3, FKBP11, FOXG1, FUCA1, GALNT12, GAPDH, GDI2, GGH, GLI2, GMDS, GNA15, GNAS, GNG11, GPI, GPX1, GRIA2, GSTA1, GSTO1, GSTP1, GYPC, HAT1, HEBP2, HEY1, HLA-A, HLA-B,
HLA-DMB, HLA-DPA1, HLA-DPB1, HLA-DQA1, HLA-DRA, HLA-DRB1, HS3ST1, HSP90AA1, HSPA8, HSPB1, HSPD1, ID1, IDH2, IFT25, IGFBP2, IKBKE, IPCEF1, IQGAP2, ITGA6, ITGB1BP1, ITM2A, KDELR3, KDM3A, KRT13, KRT15,
KRT20, KRT5, KRT6A, LASP1, LMO4, LRRC23, LSM5, LTF, LXN, LYRM4, LYZ, MAGED1, MAP2K6, MDH1, MECOM, MEF2C, METTL5, MGP, MICAL2, MIF, MMP1, MMP12, MMP9, MNAT1, MRPL40,
MSMB, MUC2, MUC5AC, MYCL, MYH11, MZT2A, NANS, NDP, NDRG2, NDUFB1, NDUFB5, NDUFV2, NME4, NME5, NPC2, NQO1, NR3C2, NRGN, NRN1, NUP37, OAZ1, OLA1, PAK1, PAN2, PARL,
PCBP2, PFDN5, PFKL, PGK1, PHB2, PHYH, PIK3R3, PLA2G2A, PLBD1, PLTP, PNMA1, PPOX, PRDX1, PRKD3, PROM1, PSCA, PSMB1, PSMB3, PSMB4, PSMD14, RAB5IF, RARRES1, RGCC, RGS1, RGS10,
RPL10A, RPL12, RPL13, RPL15, RPL29, RPL35A, RPP40, RPS5, S100A2, SCGB1A1, SERPINA3, SFPQ, SH3BGRL, SIDT1, SLC15A2, SLC22A4, SLC26A2, SLC44A4, SPAG4, SPARC, SPP1, SPRR3, SRGN, STAG3, STEAP1,
TCF4, TCL1A, TGFBI, TGM2, THYN1, TM4SF1, TMEM14B, TMEM204, TNFAIP3, TPI1, TSPAN1, TSPAN8, TUBB2A, TWF1, TXNDC9, UCHL1, UFD1, UQCRFS1, VOPP1, VRK1, WFDC2, WSB2

Down-regulated or lower (248):
ABCA2, ABCA8, ACADVL, ADA2, ADCY9, ADGRG2, ADGRG6, ADGRL2, ADIRF, ADRB2, AHR, AMIGO2, AMOTL2, ANK2, ANKRD11, ANXA3, ANXA4, AOX1, APOD, AREG, ARHGAP29, ARNT2, ASS1, ATXN7, AZGP1,
BCAM, BEX1, BMP2, BST2, CADM1, CALCA, CALCB, CALML5, CAMSAP2, CANX, CASP10, CAV1, CBS, CCL8, CDA, CDC42EP3, CDH11, CDSN, CELSR2, CFD, CHAC1, CHRNA3, CHST15, CITED2, CLEC3B,
CLIC3, CLIC5, COL4A5, COLEC12, CRABP1, CRABP2, CREB1, CSRP1, CTSG, CX3CR1, CXCL10, CXCL11, CXCL12, DDAH1, DDX21, DHRS2, DKK1, DLC1, DLK1, DMXL2, DPP4, DPYD, DPYSL2, EGR2, EGR3,
ELF4, EMP2, ENOPH1, EPS8L1, EREG, ESRP2, ETS2, EXT1, FBLN1, FCHO1, FGFR4, FGL2, FHL1, FLG, FLRT3, FNBP1, FRZB, FUT1, GABRE, GAL, GAS6, GCH1, GDPD3, GNAI1, GRB7,
GSE1, GSTM3, GSTT1, HAS2, HNRNPH3, HOMER3, HOXB6, HSPB8, HTATSF1, ID4, IFI44L, IFIT1, IGFBP6, IL11RA, IL1A, INAVA, IPO13, IRF9, IRS1, IRS2, ISL1, ITGAM, ITPRID2, JMJD6, KAZN,
KLF10, KLK10, KLK11, KLK5, KLK6, KLK7, KLK8, KRT23, L1CAM, LGALS3BP, LGR4, LPCAT1, LY6E, MEIS2, MEST, MET, MFAP4, MFAP5, MORC4, MTRR, MYOF, MYRF, NBPF10, NECTIN3, NFATC4,
NID1, NIT1, NLGN4X, NMNAT2, NPY1R, NR1H2, NUP210, NVL, OGT, OLFML2A, OLFML3, P2RX5, P3H2, PAFAH1B1, PAPSS2, PBX3, PDGFD, PDGFRA, PDZK1, PEG10, PIEZO2, PLAT, PLCXD1, PLK2, PMM2,
PNMA2, PNMA8A, PRKCI, PRPF4, PSTPIP2, PTEN, PTGER4, PTGS2, PTPN13, PXDN, PYCARD, RAB8A, RAC2, RAP1GAP2, RAPGEF5, RCAN2, REC8, RET, RGS16, RHOBTB3, RP2, RTN1, RTN2, RUFY3, S100A14,
S100A4, SCD5, SCG2, SCG5, SCGB1D2, SCGB2A2, SCUBE2, SERPINB2, SGCE, SGPL1, SLC19A2, SLC25A32, SLC35E2B, SLC39A6, SLC7A5, SLCO3A1, SNX7, SORT1, SRRM2, ST6GALNAC5, STC2, STMN2, SUPV3L1, SYBU, TARP,
TBC1D9, TENT4A, TFAP2C, THBS1, TIMM9, TIMP2, TIMP3, TLE4, TLN1, TLR4, TMEM164, TNNT1, TPBG, TRIB3, TTC39A, TUBB2B, TWIST1, UBR4, VEGFA, WASF1, WASHC5, XAF1, ZNF217

Set: Castanospermine
